Organism: Mus musculus
Source: Enrichr library SysMyo Muscle Gene Sets
Set type: genes differentially expressed in disease samples or models against controls
Resource: http://sys-myo.rhcloud.com/

Down-regulated or lower (131):
Tnnt1, Nudt19, Mrps12, Bpgm, Zfp110, Rnf150, Pkig, Pfdn5, Clk1, Tmem259, Casq1, Ndn, Rpl8, Aplnr, Lgals4, Kdr, Slc41a3, Retnla, Alas2, Stard8, Numa1, Lamb2, Egr1, Tuba4a, Rbp1,
Rps5, Rrad, Myh14, Ets2, Pfkfb1, Bcam, Ech1, S100a16, Bhlhb9, Ndrg2, Atp9a, Nrap, Irag1, Acot1, Uqcc5, Mybphl, Bag1, Pdlim4, Lgr6, Cldn5, Tmem160, Slc25a37, Iqsec1, Ppp2r1a, Itgb1bp2,
Myl7, Ctnna1, Ndufs6, S100a6, Nppa, Zfp799, Gsn, Sln, Mlana, H19, Pdk4, S100a9, Cst3, Lynx1, Fbn1, Serpinb6a, Adipoq, Cnpy2, Htra1, Pde2a, Ppp1r14a, Gramd4, Neo1, Tcap, Fos,
Pdcd4, Tesc, Oplah, Tpi1, Myl9, Pkp4, Ddx42, Sympk, Fasn, Ppp6r3, Klhl13, Ptgr3, Fhip2b, Kcnh2, Trap1, Plcg1, Arl3, Ankrd50, Txnip, C1qtnf4, Osbpl8, Apoe, Klhl30, Acss1, Mettl14,
Cdipt, Ndufv1, Srl, Clcn4, Nfe2l1, Qdpr, Plxnb1, Man2a2, Prickle1, Ccnh, Atad3a, Map1lc3a, Atp5f1e, Ano10, Nudt3, Slc30a9, Acads, Rpn1, Hamp, Fbxw7, Ipo13, Phb1, Apbb1, Kdm1a, 1110002E22Rik,
Plin5, Coq7, Sod1, Fkbp9, Specc1l, Ctdsp2

Set: MGS816 Murine age20wk heart apoE deficient v WT GSE25768
Study: GSE25768
